CPC004 HCC515 24H-etomidate-10.0
Homo sapiens, Enrichr library LINCS L1000 Chem Pert

Set type: genes differentially expressed after treatment with a drug or compound
Resource: https://clue.io/

Up-regulated or higher (113):
ADSL PPP1R14B TCTN1 FMO5 LRFN4 OR1D2 NRP2 PIN1P1 INO80B ALOX5AP ZWILCH VHL EI24 SLC38A6 NPDC1 C2CD5 INF2 ORC1 KIF22 ABHD6 DNMT1 LRPAP1 SLC3A2 LSM14A TALDO1
TAF1A RFPL2 KLHL9 IPO9 MGRN1 POLR2I PROM1 ARHGAP19 PID1 SLC29A1 SMC4 NQO2 MYCBP2 PLXDC1 KCTD14 MAB21L1 LLPH LONP2 YME1L1 CD163 TGFB3 SGF29 TOX4 CEP76 ACTL7A
MAN2B1 PTPRC CPSF4 DLD DUSP11 AAGAB MARS1 ZWINT RAD50 SEC63 PRNP ZNF821 RBPMS BFSP1 TBC1D1 BAG3 ING1 ERC2 AP1S1 RFX1 ATP2B3 PPP2R5D CTSZ RBM48 PRPF18
CLEC16A KCNN4 TANC2 PGAM1 ARHGAP22 NEU2 MRPL15 NCR1 RGS9 TXNRD1 ITGA8 SLC22A1 WDR7 RPL18 LOXL2 SRCAP INTS9 SLC30A10 PTPN21 UBR7 RAB2A AASS GGCX ITPKC CCDC30
KCNK5 ITPR1 CEP104 GRK6 TRPM3 PNP H2BC4 PLSCR2 PLXNA1 PCBD1 NCAM1 TJAP1 DYNC1LI2

Down-regulated or lower (55):
ABCC3, ACO2, ACSL5, ADAMTS2, ADCK2, ANK1, ANKRA2, ANKRD12, AP3S2, ARFRP1, ATG3, BABAM2, BCAT1, BCL7A, C6orf62, CACNB1, CALM1, CASKIN2, CASP10, CBLB, CCDC33, CCDC40, CD47, CD81, CDK16,
CLN3, CRB1, DCPS, DCUN1D4, DHRS9, DOP1A, EDDM3A, ENDOU, EP300, ESRP2, ETV5, FBLN1, GNA15, GOLGB1, GOSR2, GPATCH8, GYPB, HSD17B12, MISP, NOL3, PSMA7, RASGRF1, RETREG2, SMAD3, TMEM267,
ZNF783, ZSCAN12, ZSCAN16, ZYX, ZZEF1
